Organism: Homo sapiens
Source: Enrichr library Sciplex Drug Perturbation Signatures 2025
Set type: genes differentially expressed after treatment with a drug or compound
Resource: https://jaspar.elixir.no/

Up-regulated or higher (500):
LRP8, SPATS2, GNB1, NFKBIZ, DENND4A, AGO3, TTC3, SRSF4, TXNDC12, ARSD, MAP3K8, MAP3K2, RNF19A, NUCB2, GOLGA3, RBM39, NR4A1, AGR2, TRIO, BCAS3, MUC5B, FGD6, AHNAK, SLC16A3, SHLD2,
MAP3K5, HERC1, METTL16, ARHGEF12, PLA2G4A, TOP2B, SEC23IP, CHGB, MACROD2, PTPN12, OGA, RAB6A, PERP, LSM14A, BAIAP2L1, CPPED1, SLC25A21, DNAJC7, PSEN1, NINL, ERCC6L2, FA2H, CD151, TMEM156, DNAAF9,
CANX, GFPT1, SLC6A4, CP, MVB12B, TM4SF20, ATP2C1, CAMK1D, MMAB, PDE7A, ACYP2, PTPRJ, RHOQ, SSH1, CUX1, CATSPERB, BTBD7, CTBP2, SSR1, RIMKLB, SAMD4A, SREK1, ATP9A, ACBD3, FBXW4,
FN1, EIF4G3, RAPH1, SMC5, SBF2, SREBF1, DSTYK, USP53, DZIP1, MYO6, GNA13, MTHFD1L, DENND1A, GCLM, SHANK2, PCDHB16, IMMT, PHACTR2, BCOR, UTY, ITGA3, SMAD3, CYP20A1, CCNL1, ATXN2,
IGSF11, CTNNA2, CASK, MYADM, LSM12, BMERB1, ARNT2, CFLAR, ST6GAL2, TMEM59, GABRB3, CALU, CTNNA1, HIP1, RAI14, ST3GAL1, RBM47, FAM193A, SEC63, FNDC3B, MTUS1, GPD2, PCDH9, HEATR5A, LPAR1,
RPL31, GCC2, CNOT2, MYO9A, TMTC2, NCOA6, SEPTIN9, SMIM14, COL4A5, ITPRID2, TANK, SEZ6L2, TECPR1, BCAS1, TMOD3, RANBP17, PRKAA1, NRAS, RASEF, CCDC33, PAFAH1B1, TACC1, WNT7B, AKT3, SOS2,
SLA2, P2RX4, ARHGAP5, ARFGEF3, LOC102724023, PIAS1, ZSWIM5, SMAD2, LRP10, TMEM39A, ASPHD1, ARHGEF3, CCSER2, RPS11, PCED1B, GABARAPL1, CRK, CYB5B, CLIP2, FBXW8, SNX1, EPS8, UBE2H, RAB2A, KDM3B,
ATRN, SGPP1, KLHL5, DTNBP1, ALCAM, PRSS3, ZFAND3, KLHDC10, LYN, PRKCSH, SEMA3C, SH3D19, PCM1, LRRFIP1, CDC27, XPR1, IGSF1, MYO1D, KIAA0232, NTN4, ACSL3, DKK1, KIF1B, ARHGEF28, PRKN,
DCBLD2, MAGT1, ARHGAP26, MTHFD2, WDR44, DUSP5, PPP6R2, MPRIP, GOSR1, MICU1, CNTNAP3, ZNF609, ENAH, SLC22A3, FNDC3A, ETNK1, RBPMS, PM20D1, FAM107B, IRAK2, NFAT5, ERC1, SLC12A2, YWHAZ, LPGAT1,
GBE1, TTC39B, MCM9, PIK3C2A, XPOT, FGG, SEMA3A, KMT2C, TRPC4AP, COMMD1, RPS16, BAZ2B, TMC5, ZBTB20, CDON, LPP, NIPSNAP2, DNAJC3, RAP1B, AP1G1, SPAG9, RICTOR, SNTB1, PKN2, MTR,
OSBPL9, VEZT, ANK3, ABTB2, LRP1B, LUC7L, USP15, KYNU, UBN1, OPA3, TANC2, PELI2, ERN1, ATOSA, RPS15, MAPK6, UNC13A, CNKSR2, SMURF1, NOSTRIN, SFSWAP, THSD7A, USP34, AFF4, AGFG1,
DSCAML1, CARNMT1, SCD, SH3KBP1, ZSWIM7, FCHSD2, BCLAF3, ENSA, ITGB5, LNX1, STK39, CLIC4, GOLGA4, FBXO11, GPAT3, NT5E, KLF7, PRKCA, RELB, GRN, MOSMO, CDK19, PDXK, ZNRF1, PAPSS2,
ZKSCAN1, TRIP12, DIS3, LRMDA, PDIA3, EFNA5, FGL1, RAD23B, ITGAV, RASSF3, DCAF6, GNAI1, NEO1, SOCS4, CNKSR3, PSD3, BMPR1B, USP9X, IBTK, ADD2, WSB1, ESCO1, TOX3, EDEM3, RIN2,
PLEKHH2, SRPK2, UBR4, ATM, DPY19L1, RAB1A, CUL3, MECP2, GPCPD1, RHOF, RNF111, TFPI, TTC19, NBEAL1, GEN1, CA12, SVIL, TBC1D8, TM4SF1, FOXO1, RRBP1, HIVEP2, DNAH14, CD99L2, CNTNAP3B,
EVL, RPS6KA3, SCFD1, SLC17A5, TCF25, SMG7, LTBP1, TNFRSF10A, CRIM1, LONP1, SHLD1, SEPTIN7, CHKA, TMC7, MYH10, WWP2, IQCB1, PON2, KATNIP, EEIG1, RALGPS2, QSOX1, ITCH, ATP8B1, RNF145,
DDX17, NR1D2, MRPS27, TMEM165, WASF2, TAF2, PLD5, ANXA2, SEC24D, EML4, NPEPPS, HDAC5, SCAF11, UNK, HEATR5B, SREBF2, ERC2, GOLGB1, TLE5, VCP, SEC31A, RNF115, PCSK5, SLC23A1, ZFP36L1,
PCBD2, WAPL, POC1B, CST1, JARID2, ZNF618, ATP2B1, KIAA1217, UBXN4, RHPN2, GLG1, CCDC68, MCU, TNPO3, PPP2R5E, USP3, NECTIN2, ADNP2, MBTD1, BCAP31, ZC3H18, APTX, CTNNB1, TMEM41B, VOPP1,
SPTBN4, PTPRK, FGA, PDE8A, SNX29, ZHX2, SENP6, RPS5, CFH, CACNA1D, GPRIN3, LGALS3BP, CDC42BPA, ADGRV1, ABHD3, PDLIM5, EPC1, TPST1, PRPF3, DNMT3A, LRRK2, TSG101, ERBIN, STAT3, COA1,
TM9SF3, SNTB2, CSTPP1, BMP6, JMJD1C, ACER3, BPTF, ZNF33B, ARIH1, SIDT1, TOR1AIP1, ANKRD11, OPHN1, GMDS, MEF2A, SLC36A4, SMIM31, NAA25, STOX2, SKIL, NSMCE2, ARHGAP12, DHRS3, THSD4, MINDY2,
CAPZB, LIMCH1, GTF2IRD2B, SANBR, LCOR, SLC38A1, MUC5AC, USP9Y, ATXN3, LDHB, ASPH, GLB1, PCSK6, TNRC18, HM13, KPNA4, EIF3A, ANXA7, ADD3, SETX, ARMH1, ANKMY1, ATE1, TMEM117, CSDE1

Down-regulated or lower (499):
ABCC1, ABCC2, ABCC4, ABHD2, ABL2, ABTB3, ACTG1, ACTN1, ACTN4, ACTR2, AFG2A, AGAP1, AGPAT5, AHCYL2, AKR1B10, AKR1C1, AKR1C2, AKR1C3, ALDH1A1, ALDH3A1, ANLN, ANO6, ANP32A, ANXA1, ANXA4,
AOPEP, AP2A2, AP2M1, AP3D1, ARHGAP11A, ARHGAP11B, ARHGAP35, ARHGDIA, ARID4A, ARMC9, ARTN, ASAP1, ASPM, ASTN2, ASXL1, ATAD2, ATAD5, ATG10, ATL2, ATP6V0A1, ATRX, AURKB, AUTS2, B3GALNT2, B4GALT5,
BABAM2, BAX, BAZ1B, BAZ2A, BBX, BCL2L1, BICRAL, BRCA1, BRCA2, BRI3BP, BRIP1, C1QBP, CADM1, CALR, CAMK2D, CAMKMT, CAPNS1, CASP8AP2, CBX5, CCDC14, CCDC150, CCDC88A, CCND1, CCNF, CCT3,
CD44, CD63, CD81, CDK5RAP2, CEBPZOS, CENPE, CENPF, CENPP, CEP112, CEP350, CEP55, CHD4, CHD9, CKAP5, CLASP2, CLDN2, CLMN, CLN6, CLSPN, CLU, CMIP, CMSS1, CNTN1, COL5A2, COMMD4,
COX8A, COXFA4, CPLX2, CRTAP, CSE1L, CSGALNACT1, CSPP1, CTPS2, CTSD, CYP24A1, DAPK1, DARS1, DBT, DCAKD, DCDC2, DCLK2, DCTN2, DDX56, DHDDS, DIAPH3, DLG5, DNAJC11, DNAJC5, DNM1, DNMBP,
DOCK10, DST, DTL, ECT2, EEF1D, EHMT1, EIF2B3, EIF4B, EIF4G1, EIF5AL1, EIF5B, ELF2, EMSY, ENO1, EPB41L4A, EPHA6, EPN2, EPS15, EXOC4, EXOC6B, FAF1, FAM13A, FAM168A, FANCA, FANCI,
FBXL17, FBXL18, FBXO17, FBXO42, FLNA, FOCAD, FOSL1, FOXK1, FRAS1, FTH1, FTL, G3BP2, GABPB2, GALM, GALNT10, GANAB, GAPDH, GCLC, GDI2, GINS1, GLIS3, GNAQ, GNPDA1, GPATCH8, GPBP1,
GPC6, GPHN, GPR135, GPRC5A, H2AZ2, HACD3, HDAC4, HECTD4, HIBADH, HIF1A, HMGB1, HMMR, HNRNPU, HOMER1, HP1BP3, HSD17B11, HSDL2, HSP90AA1, HSP90AB1, HSPA4, HSPA8, IFNAR1, IFT140, IGF2BP1, IGF2R,
IGSF3, IKBIP, IMMP2L, INTS7, IPO7, IRAK1, ITGB1, JPT1, KANSL1, KAT6A, KATNBL1, KDM2A, KDM6A, KHDC4, KIF13A, KIF13B, KIF14, KIF18B, KIF21A, KIF4A, KIF5B, KMT2A, KMT2E, KNTC1, KPNA2,
KPNB1, KRT18, KRT7, KRT8, KRT81, KTN1, LAMB1, LDLR, LDLRAD3, LGR4, LIN9, LLGL2, LMNB1, LONP2, MACF1, MAP1B, MAP2K5, MAPK1IP1L, MAPKAP1, MASTL, MCM4, MDH2, MEGF9, MEIS2, METTL2B,
MFSD11, MGST1, MINK1, MKI67, MKLN1, MLEC, MLLT10, MPG, MPHOSPH9, MPV17, MPZL1, MRTFA, MRTFB, MSI2, MTHFD1, MYBL2, MYCBP2, MYO10, MYO19, MYO1E, MYO5A, N4BP2L2, NAMPT, NCAPD2, NCAPG2,
NCOA3, NDC1, NDUFAF6, NEDD4, NEIL3, NFATC2IP, NHERF1, NHSL1, NPRL3, NQO1, NR6A1, NRCAM, NRIP1, NRP1, NSD3, NSUN4, NUCKS1, NUP107, NUP205, NUP214, NUP62, NUP98, NUSAP1, OAZ1, OCIAD1,
OLA1, OSGIN2, OXSR1, PA2G4, PAPOLA, PARD3, PCLAF, PCLO, PDE10A, PDE3A, PDE4D, PDE7B, PDIA6, PDS5A, PDZD8, PFN1, PHB1, PHGDH, PIGO, PILRB, PKM, PKP4, PLEC, PLEKHA6, PLOD2,
PNPT1, POLA1, POLK, POLR2L, POM121, POTEF, PPIG, PPME1, PPP1R12A, PPP1R9A, PPP2R2A, PPP2R2C, PPP3CA, PRC1, PRELID2, PRG2, PRIM2, PRKCE, PRKD2, PRKDC, PRKX, PRMT7, PRR11, PRRC2B, PRRC2C,
PSIP1, PSMA4, PSMD2, PSPH, PTDSS1, PTGES2, PTGR1, PTK2, R3HDM1, R3HDM2, RAB10, RAD51B, RALY, RBFOX3, RBM28, RBMS1, RBMX, RDX, RERE, RNASE3, RNF217, RNF43, RNGTT, ROBO1, ROCK2,
RPL13A, RPL29, RPL8, RPLP1, RPN1, RPN2, RPS17, RPTOR, RRM1, RSF1, RSRC1, RTN3, S100A10, S100A6, SAAL1, SCFD2, SCLT1, SDC1, SEPTIN6, SERPINE1, SET, SF3B1, SFPQ, SFXN5, SGO2,
SHCBP1, SIK3, SIN3A, SIPA1L3, SKA2, SKAP2, SKIC3, SLC22A23, SLC3A2, SLC4A2, SLC7A11, SLC7A5, SLC7A7, SMC3, SMC6, SMG6, SMIM44, SNRNP200, SNRPB, SNX14, SPC25, SPECC1, SPG11, SRRM1, SRRM2,
ST7L, STAT6, STIP1, STK32B, STK38, STK4, STX6, STX8, STYXL1, SUMF1, SYT1, TAF15, TBL1XR1, TFDP2, TK1, TKT, TLN1, TMCC1, TMEM123, TMEM184B, TMPO, TMPRSS4, TMTC3, TNPO1, TNS3,
TOP2A, TOP3A, TOPBP1, TOR1AIP2, TPI1, TPR, TPX2, TRIM28, TRIM56, TUBA1B, TUBB, TUBGCP2, TXN2, TXNRD1, UBASH3B, UBE2I, UBE2K, UBE2O, UBE4B, UBL4A, UCHL1, UGDH, USP14, USP8, VGLL4,
VKORC1L1, VPS13B, VPS13C, VPS72, VTI1A, WDHD1, WDR62, WIPF2, WNK1, WWC1, WWOX, WWTR1, XIAP, XPO1, XRCC6, YWHAE, YY1, ZC3H3, ZDHHC14, ZMYND8, ZNF106, ZNF367, ZNRF3, ZRANB3

Gene set: A549 SRT3025 HCL 10UM 72H
